Norfloxacin-1500 mg/kg in CMC-Rat-Kidney-5d
Rattus norvegicus, Enrichr library DrugMatrix

Set type: genes differentially expressed in rat or human cells and tissues after a compound
Resource: https://ntp.niehs.nih.gov/drugmatrix/

Up-regulated or higher (325):
Abca2, Abcb10, Acaa2, Acadm, Acsl1, Acsm2, Acss2, Acy1, Adh1c, Adora3, Adss2, Auh, Agxt2, Ak3, Akr7a3, Akt2, Ammecr1l, Anapc5, Ankrd13c, Anpep, Anxa1, Anxa5, Ap2m1, Apoe, Arf4,
Arf5, Arl2bp, Arl8b, Aspg, Atp1b1, Atp5mc1, Atp5mc2, Atp6ap2, Atp6v1a, Atp6v1f, Bpnt1, Bsg, C1qb, C1qbp, C1qc, C5h1orf210, Ca2, Ca3, Cand1, Ccdc47, Ccng1, Cd63, Cdh1, Cdv3l1, Cfl1,
Chd1l, Chkb, Churc1, Cib1, Cldn3, Cltc, Clu, Cnn3, Col4a5, Comt, Cope, Cops4, Cox5a, Cpa3, Cpeb4, Cpt1a, Crem, Cryab, Crym, Cryz, Csrp1, Cstb, Cth, Ctsd, Ctsl,
Cubn, Cuta, Cycs, Cyp4a8, Dab2ip, Dao, Dapk1, Dcn, Ddc, Ddx6, Decr1, Dmgdh, Dot1l, Dpp4, Dsp, Dstn, Dus1l, Dync1i2, Eci3, Egf, Eif2b4, Eif4a1, Eif5, Emc3, Enpep,
Epcam, Ephx2, Eps8, Ethe1, Etnk1, Ezr, Fbln5, Fbxw11, Fbxw5, Fgf9, Fhl1, Fkbp5, Fth1, Fxyd2, Gamt, Gclc, Gclm, Gda, Gdi2, Gldc, Glyatl2, Gnb1, Gng13, Gnmt, Gpx3,
Grpel1, Gsta2, Gstp1, Haao, Hacl1, Hadh, Hadhb, Hand1, Herpud1, Higd2a, Hipk1, Hmgn1, Hnmt, Hnrnpa1, Hnrnpk, Hpn, Hspa5, Hspa8, Hspe1, Hypk, Iah1, Idh3g, Ifngr1, Igfbp5, Inpp5f,
Itprid2, Ivns1abp, Jmjd1c, Kcna2, Khk, Kiaa1191, Klf9, Klk1b3, Lama1, Laptm4b, Lcn2, Ldhal1, Ldhd, Lgals3, Lhpp, LOC685548, LOC690109, Lrp2, Lrpap1, Lrpprc, Ltbp4, Mecp2, Mfn2, Mgll, Mgp,
Mif, Mpst, Mrfap1, Mrps23, Mrps5, Msl2, Mtus1, Mxd4, Myh9, Nat8f3, Ndfip1, Ndufa3, Ndufa5, Ndufs7, Nedd4l, Nfib, Nherf1, Nipsnap1, Nme1, Nnt, Nop53, Npm1, Nptxr, Odc1, P4hb,
Pah, Pcbp1, Pcca, Pccb, Pck1, Pdk2, Pdzk1ip1, Perp, Pkp4, Plcg1, Plec, Plekha1, Plekhb2, Plpbp, Pnpla2, Ppm1a, Ppp1cb, Ppp1cc, Ppp2ca, Ppp2r1b, Ppp3r1, Prdx1, Prdx2, Prodh1, Prss8,
Psat1, Psma1, Psma2, Psmc2, Psmd11, Ptcd3, Rab11a, Rab29, Rab3ip, Rab5if, Rap1gap, Rapgef5, Rbm39, Resf1, Retsat, RGD1561181, Rho, Rnasek, Rnf128, Rnf5, Rpl10, Rpl32, Rpl39, Rps10, Rps8,
Rpsa, Scn1b, Sctr, Sec31a, Secisbp2l, Selenbp1, Selenof, Selenop, Sertad1, Slc22a12, Slc25a10, Slc27a2, Slc38a2, Slc38a3, Slc3a1, Slc6a18, Slc7a12, Slc7a7, Slco1a1, Smad4, Snx5, Son, Sorbs1, Spag9, Spp1,
Spp2, Spsb1, Sptbn1, Srsf5, Ssr2, Stradb, Stt3b, Tacr1, Tagln, Tagln2, Tarbp2, Tcp1, Tff3, Tgm2, Tgoln2, Timm13, Tln1, Tmbim6, Tmed2, Tmed9, Tmem252, Tmem50a, Tnfrsf12a, Tns1, Tob2,
Top1, Tpcn1, Tpt1, Trak1, Trappc5, Trappc6a, Tsc22d4, Ttyh3, Tuba1b, Txn1, Txnip, Ube2b, Ugdh, UGT1A6, Uqcrc2, Use1, Usp14, Usp40, Vkorc1, Vwf, Wbp1l, Wbp2, Wls, Xylb, Ywhah

Down-regulated or lower (275):
Grhpr Tmem147 Bmpr1a Pacc1 Fam120a Popdc2 Sik1 Esd Vdac2 Ftcd Wdr83os Dcakd Amfr Snw1 Cggbp1 Cops9 Swi5 Apoo Atp5mc3 Gc Samm50 Ldha Srrm2 Stmn1 Mrpl41
Zfp36 Pgam1 Zfp36l1 Wsb2 Atp5f1a Id2 Hnrnpm Napa Cltrn Dpys S100a16 Cisd1 Rhoa S100a4 Bdh2 Slc19a1 LOC103690178 Hao2 Memo1 Upb1 Camk2n1 Rassf5 G6pc1 Mogs Emc2
Pitpnb Cxxc5 Pyroxd2 Cotl1 Slc25a3 Degs1 Emcn Dnpep Slc17a5 Sat2 Fam89b Ndufb10 Hspa4 Rps19 Pnrc2 Srsf11 Nfe2l2 Sostdc1 Nlgn2 Mcee Cox7a2l Gatm H1f0 Rhot1 Fbxo9
Fzd5 Wfdc2 Thnsl2 Fads1 Kctd6 Mmp14 Slc39a8 Arpc1a Calb1 Rpl29 Pgk1 Tmem126a Btbd1 Fuom Smad5 Tceal8 Calml4 Defb1 LOC302085 Ubl4a Atp6v1c1 Eef1b2 Fos Ggh Ccni
Crb3 Pttg1ip Cnpy3 Gpha2 Commd8 Dio1 Eif4g2 Mrps35 Ran Ndufb5 Atp5po C18h18orf32 Btg2 Tmem183a Gk Nme2 Cox19 Ube2z Lyz2 Pnrc1 Tmem176a Ibsp Dnajc15 Ndufb8 Notch2
Wscd1 Mtx2 Crtap Aldh6a1 Glul Arpin Slc22a18 Hibadh Zfand6 Akr1a1 S100a1 Plau Mvk Pgap6 Pxmp2 Acp2 Bnip3l Arid2 Lamp1 Rps17 Bckdk Tmem14c Plpp3 Echs1 Clta
Uap1l1 Jun Atf3 Crat Pgcka1 St3gal6 Mgat3 Slc6a8 Ctdsp1 Gabarap Nap1l4 Tubb4b Pkig L3hypdh Rps3a Mrpl16 Ptger3 Msrb1 Tmem256 Uqcrh Banf1 Sgta Espn Hmgb1 Cx3cl1
Smpd1 Sdf2l1 Mrpl27 Atp6v0b Cd74 Me1 Ccl6 Dhrs11 Ndufb11 Prph Mrps16 Hmg20b Sdhd Ren Mrps24 Alas2 Srp68 Cmtr1 Tyrobp Bkgd Ccl2 Apcs LOC100910973 Mtarc2 Umod
Rps11 Sert1 Ip6k1 Pklr Ctsh Ptgds Mrpl42 Snx6 Skap2 Ppp2r5e Sod1 Mcrip2 Etfb Pth2r Abhd17c Ctbp1 Sdhb Tmed7 Mrps33 Smagp Rps20 Kdelr1 Cyp2e1 Chst10 Tbca
Ddx27 Gyg1 Prxl2b Sub1 Kifap3 Rpl6 Tubb5 Tmem41a Manba Serf2 Arhgef18 Ogt Prodh2 Micos10 Chpt1 Lactb2 Canx Sult1c2a Glod5 Abhd14b Armc10 Tmem204 Sparc Nudt16l1 Gsta3
Mrpl28 Marcks Nrep Glyr1 Cdc42 Tmpo Csde1 Clpx Dusp7 Septin4 Psme1 Hbs1l Sar1b Bach1 Gstt3 Rere RT1-Da Alcam Pfdn1 Gipc1 Echdc2 Inmt Atp5f1c Msmo1 Asic3
